CPC004 VCAP 24H-bendroflumethiazide-10.0
Homo sapiens, Enrichr library LINCS L1000 Chem Pert

Set type: genes differentially expressed after treatment with a drug or compound
Resource: https://clue.io/

Up-regulated or higher (20):
BTN3A1, C2CD2, COL4A3, CRTAP, DAXX, DNAJB4, GOLGA2, HAX1, LDLRAP1, LYRM1, MYL9, PLSCR2, PLXDC1, PODXL, PPP1R14B, RFX1, SLC30A10, SOD2, SOX11, SPINK2

Down-regulated or lower (10):
- PDGFRL (platelet derived growth factor receptor like)
- P4HA2 (prolyl 4-hydroxylase subunit alpha 2)
- KRT8P12 (keratin 8 pseudogene 12)
- FGA (fibrinogen alpha chain)
- INTS9 (integrator complex subunit 9)
- KEAP1 (kelch like ECH associated protein 1)
- NPM1 (nucleophosmin 1)
- ZWINT (ZW10 interacting kinetochore protein)
- ODR4 (odr-4 GPCR localization factor homolog)
- ATP6V1E1 (ATPase H+ transporting V1 subunit E1)
